Set: CPC006 HA1E 6H-bms-536924-11.1
Species: Homo sapiens
Database: Enrichr library LINCS L1000 Chem Pert
Set type: genes differentially expressed after treatment with a drug or compound
Resource: https://clue.io/

Up-regulated or higher (59):
ADH5, AGL, APRT, ATXN3, BCKDHB, C2CD5, CALU, CAPN10, CASKIN2, CCNA2, CUL5, CYP2E1, CYP2W1, DDR2, DST, ERG28, ETV2, FBXO9, FGF21, GALR2, GPATCH3, GRID2, HERC5, HGF, HK1,
HUNK, HUS1, IDH3A, IFNGR1, IL17RC, INHBE, JMJD7, KCTD7, KRT12, LMX1B, LOXL1, LSM14A, MAP2K2, MARS1, MEIS3P1, MLEC, MRPL24, MTMR7, NAV2, NBR1, NCAPD2, NCR3, NFIB, NPAS1, NPAS2,
NTRK2, OXA1L, P2RY2, PHC1, PHKA1, PRDM16, SNCA, TGFBR2, ZNF329

Down-regulated or lower (82):
EHMT1 ZXDB EHD3 HS3ST1 CUL3 XBP1 HLF CLDN7 HLA-DMA CNPY2 LRRC15 BHLHE40 JPT2 ZNF821 FBXO11 RUVBL1 LINC01565 BTN2A2 AQP1 FGF5 CCT8 ZXDC CCDC59 BCLAF1 CHI3L1
HCG4 DPH2 AMACR DOCK5 CHD8 HOMER2 SMNDC1 CYP2A7 HDAC6 FUT9 ATP11A FOXO1 DPYSL3 FAM149B1 CIB2 DSN1 HGF PSMD9 LPGAT1 CHRNB1 ANKRA2 AKR1B1 GOLGA2 ANGPTL2 CDC40
CREB1 XPO7 CHMP1B C11orf71 ABCA5 ATXN10 PRKAR1A PRKAR1B PRCP CA4 ASF1B FMO2 SESN1 GUCY1A2 IKBKE CEP131 MBOAT7 ACSBG1 IKBKB SYK REX1BD BBX CHMP6 CDK5R1 BCR
HNRNPAB CACNG5 CARMIL1 SH3BP5 ATP7A BCL7A EIF4E2
